Set: Tristetraprolin Ttp Splenic Triple GSE60243 2
Species: Mus musculus
Database: Enrichr library RNAseq Automatic GEO Signatures Mouse
Study: GSE60243
Set type: genes differentially expressed between conditions of a GEO RNA-seq study

Up-regulated or higher (248):
AA414768 Abhd6 Acadl Ackr1 Actb Adamts4 Adprh Aldoa Aldoc Angptl7 Anxa7 Aplnr Apol11b Apol7c Apol7e Arhgdib As3mt Atp6ap1 B3gnt3 B3gnt7 Babam2 Bcap31 Bckdhb Bmal1 C1s1
Cacna2d2 Cadm3 Calr Camp Ccl22 Ccr6 Cd74 Cd81 Cdc42 Cdh8 Ceacam10 Cecr2 Cenps Cfap126 Chd9 Clcn6 Cnbd2 Col6a4 Cort Cpne4 Cpxm1 Crnkl1 Crocc2 Cstf2t Ctnnd2
Ctsz Cxcl12 Cxcr5 Cygb Cyp4f16 Cyp4f18 Cyp4f37 Dand5 Dhrs3 Dnaaf3 Ebi3 Eef1g Efemp1 Eif3f Elane Elobl Elovl7 Eno1b Enpp5 Eomes Esm1 F11r Fabp7 Fcer2a Fcmr
Fdft1 Ffar2 Foxs1 Gapdh Gbp2b Gdf10 Gem Gm10036 Gm10359 GM10478 Gm10709 Gm11212 Gm11735 Gm12671 GM13225 Gm13230 Gm13841 Gm15382 Gm15931 Gm21411 Gm2237 Gm3636 Gm44245 Gm8210 Gm8221
Gm8494 Gpr183 Gpr88 Grb2 Gsta4 Guca1b H2-Eb1 H2-Q2 Herpud1 Hjurp Hmgcs1 Hp1bp3 Iffo2 Ifi206 Ifi209 Ifi213 Igha Ighg1 Ighm Ighv1-14 Ighv1-25 Ighv1-4 Ighv1-67 Ighv2-4 Ighv2-9
Ighv3-2 Ighv4-2 Ighv8-11 Ighv8-12 Ighv9-4 Igkv1-88 Igkv14-111 Igkv9-120 Inava Irf2 Kcnj8 Kdelr1 Khdrbs1 Khdrbs3 Klf2 Kpna2rt Lbh Lcn2 Lilra5 Lilra6 Loxhd1 Lpar2 Lrrc23 Lrrc27 Lta
Ltf Ly6e Ly6k Lypd6 Mad2l1bp Masp2 Me3 Miga1 Mri1 Naga Nap1l1 Necap2 Ngp Npas2 Nrgn Nxpe1-ps Nxpe2 Nxpe4 Oas1a Oasl1 Padi4 Padi6 Pax7 Pbx4 Pcbp1
Pim2 Pkd1l1 Pkp3 Pla2g2f Pla2g4f Plp2 Pqbp1 Prcd Psca Pxdc1 Pxk Rac2 Reep4 Rex2 Rhog Rorc RP23-179K7.3 RP23-313J14.7 Rpl31-ps13 Rps19-ps3 Rps4l Rtraf Sae1 Sc5d Scel
Scpep1 Sdc4 Sf3a2 Sh2d1b1 Sh3gl3 Slamf8 Slc44a5 Slc4a10 Slpi Smap2 Snca Snrpa Sntg1 Snx31 Spon2 St6galnac1 St6galnac2 Susd1 Sv2c Syt11 Tagln2 Tbx21 Tent2-ps1 Tma7-ps Tmem121
Tmem176a Tmem215 Tmem221 Tmem254 Tpm3 Treml1 Treml2 Trex1 Tspo2 Tuba1a Tufm Ube2l3 Ube2l6 Ubiad1 Vmn2r96 Whrn Xkrx Yipf3 Ywhah Zfp534 Zfp600 Zfp981 Zfp985

Down-regulated or lower (250):
Strip2, Msr1, Gm3411, Slc7a11, Gm8935, Slc36a2, Itgb4, Slc7a2, Gm42927, Abcc10, Gm21909, Kpna2, Adgrb2, Gcsam, Htr7, Opcml, Naip5, Sfmbt2, Adamts20, Slc1a2, Rpl29, Ptprt, Gm3629, Gm13071, Rtraf-ps,
Siglec1, Gm18445, Nr1d2, Pcdh10, Espn, Nr1d1, Pira1, Naip6, Axdnd1, Zfp987, Gal3st2b, Cyp21a1, Gm14419, Zfp937, Zfp984, Prex2, Cacna1b, Hdhd5, Sulf1, Plcb4, Rnf123, Cd207, Per3, Pianp, Gm13241,
Gal3st2, Gm3383, Dab1, Gm3194, Plcd3, Cacna2d1, Orm2, Col27a1, Lipn, Il13ra2, Cyth3, Pla2g2d, Adam33, Angptl2, Fam229b, Gm6293, Gm21596, Pira2, Gm2004, Cyp39a1, Dsc2, C1s2, Dock3, Zfp982, Dmd,
Tmem201, Ankrd26, Trbj1-5, Mlh1, Col7a1, Prkcz, Shisal1, Ubash3a, Znrf3, Pde4c, Fbxo44, Gpm6b, Gpr152, Tmc3, Wnt2, Nckap5, Slc19a3, Kcnma1, Adgrg2, Tnfrsf1b, Lrrc3, B430203G13Rik, Zfp991, Lyz2, Gm3002,
Spata31e2, Trbj1-6, Mpeg1, Hspb7, Aspn, Zfp976, Dnm1, Col13a1, Gm13394, Gabrq, Rgs4, Als2cl, Tcerg1l, Ttc39a, Bst1, Agtrap, Ttll4, Cybrd1, Kcnh6, Ctbp2, Hlf, Apoa4, Cd33, Tmem82, Rab6b,
St18, Cldn34c1, Flrt3, Scn8a, Draxin, Ttn, Dnah12, Sptbn5, Zbtb8a, Pthlh, Rsad1, Gm7496, Adap2, Scn4b, Mst1, Cfap74, Dbp, Enpp4, Enpp2, Ttc34, Dnal1, Lamc2, Arhgap42, Mctp1, Rgs9,
Lpar1, Gpr141b, Muc6, Gm18180, Treml6, Cert1, 1700025G04Rik, Madcam1, Myo15b, 9830107B12RIK, Meox1, Smim1, Fndc7, Ano4, Wasf3, Xcr1, Gm4735, Neb, Pcdhb22, Zfp992, Alox5, Plag1, Ppara, Pla2g5, Cntn4,
Trub2, Ralgapa2, Ret, Fblim1, Ccdc9b, Pira13, Uvssa, Gm3558, Gm14322, Gm14654, Xlr3b, Csmd3, G430049J08Rik, Neto1, Amigo3, Clec9a, Gm7336, Slc35e2, Znf41-ps, Abca8b, Cp, Cadm2, Alpk1, Syt1, Scn5a,
Mme, Tnn, Klri1, Celf3, Clu, Naalad2, Stra6, Rab7b, Rgs5, Npr3, Star, Fcgbp, Jph1, C1rb, Adgb, Serpina1b, Postn, Ccdc88a, Map2, Tbc1d24, Pcdh15, Gm20612, Lzts1, Tef, Pirb,
Zfp239, Gm17132, Alpl, Lrat, Rgs17, Gm13238, Prdm11, Serpinb8, Cyp26b1, Plekha4, Sox1, Kcnq1, Sema5b, Dsc3, Naip1, Ldb3, Fnbp1l, Ighv6-3, Calcrl, Gramd2a, Enpp6, Marchf4, Cfb, Homer2, Mras
